AA-47-MP58_0.01uM
Homo sapiens, Harmonizome dataset NIBR DRUG-seq U2OS MoA Box Gene Expression Profiles

Dose=0.01uM, 1-Methylcyclopropyl 4-(((6-(4-(methylsulfonyl)piperazin-1-yl)pyridin-3-yl)oxy)methyl)piperidine-1-carboxylate targeting GPR119 (Novartis, 66905111)

Link: https://pubchem.ncbi.nlm.nih.gov/compound/66905111
Set type: drug perturbation
Association: gene-drug perturbation associations by differential expression of gene following drug perturbation
Measurement: gene expression by RNA-seq

Increased expression (4):
COX7C, FAM110A, RPL23, APRT

Decreased expression (1):
PHKB
